# GUCD1

Organism: Homo sapiens
Source: CM4AI KOLF21J CRISPRi Gene Perturbation Atlas, Harmonizome

Up-regulated genes (237):
ABCA10, ABRA, ACER1, AGAP2, AHSG, ALDH3B1, ALG10B, AMER3, ANGPTL8, ARHGAP42, ARRDC3, ATP5ME, AVP, AVPR1A, BUD31, C11orf96, C19orf67, C2CD4A, C3AR1, CACNG3, CBY2, CCDC198, CCR3, CD8A, CDK5R2,
CENPC, CEP112, CFAP45, CLCA2, CLDN16, CLDN34, CNTF, COL6A5, COX6A2, CRH, CRHBP, CSNK2A3, CSTA, CTNNA2, CTXN2, CYP2A6, CYP7A1, CYSLTR1, DHRS4, DMRT1, DQX1, ECM1, EPN3, ERGIC1, ERP27,
ERVFRD-1, EXOC3L1, FAM186A, FBXO40, FCRLB, FGL2, FNDC9, FOXE3, FOXN4, FPR1, FXYD1, GABBR1, GABRG3, GAD1, GAREM1, GFAP, GFI1B, GJB5, GMCL1, GP1BB, GPC6, GPR21, GREM2, GSTT4, GUCY2F,
GYS2, H3-5, HAS1, HHLA2, HIGD1C, HIPK3, HMGB3, HMGCLL1, HNRNPCL1, HSF5, HSPA1L, IDE, IER5L, IGSF22, IL12B, IL15, IL27, IMPG2, INPP5B, INSYN1, ITGA8, KCNIP3, KCNJ1, KCNJ2, KCNK3,
KIF3C, KLHDC1, LAMP5, LOC124900192, LRRC43, LRRN4CL, LY86, LYG1, LYLDT1, MAGEC3, MARS1, MB, MDFIC2, MDN1, MEPE, METTL15, METTL3, MGP, MIA, MMP3, MTARC2, MTIF3, MYD88, NFE2, NKAIN1,
NPIPB7, NRN1, NTRK1, NUDT21, OPTC, OR6J1, OR8D4, OR8H1, OTP, OTUD6A, OVCH2, OVGP1, PAGE4, PATE1, PAX9, PBRM1, PCDHA4, PCDHGA9, PCDHGB4, PDF, PECAM1, PGA3, PHYHD1, PLA2G2C, PMIS2,
POLR2I, POTED, POU4F1, PRB4, PROZ, PRPF3, PRPS2, PSD2, PTK6, RANBP3L, RBM5, RIMS1, RNF19A, RSPO1, RUNX3, SDE2, SERINC4, SF3B5, SGCA, SLAMF6, SLC22A25, SLC2A5, SLC30A2, SLC35G5, SLC6A3,
SLC9A3, SLC9B2, SLITRK4, SMC6, SMG8, SMIM17, SMIM40, SMIM5, SOAT2, SPEM1, SPINK13, SST, STARD6, STPG3, STRAP, SUN3, SV2C, SYTL4, TAAR6, TACR2, TAS2R9, TCP11, TEX101, TEX55, TGM6,
THEMIS, TLR7, TMED3, TMEM120A, TMEM132D, TMEM40, TMEM59, TMEM63A, TMEM74, TMIGD1, TMPRSS4, TNC, TNFRSF13B, TPRX1, TPTE, TRIM15, TRIM60, TSPAN1, TSSK4, TTC33, TVP23B, UBB, UBE2U, UCN, UCP3,
UNC45B, UROD, USP6, VGLL2, VTCN1, WDR83OS, WDR93, YIPF7, ZNF443, ZNF573, ZNF726, ZPBP
